# CPC017 A549 24H-ic 261-10.0

Organism: Homo sapiens
Source: Enrichr library LINCS L1000 Chem Pert
Set type: genes differentially expressed after treatment with a drug or compound
Resource: https://clue.io/

Up-regulated or higher (63):
- ABI2 (abl interactor 2)
- ACAA2 (acetyl-CoA acyltransferase 2)
- AKAP13 (A-kinase anchoring protein 13)
- AKR1C3 (aldo-keto reductase family 1 member C3)
- ANK1 (ankyrin 1)
- AP1M2 (adaptor related protein complex 1 subunit mu 2)
- ASMTL-AS1 (ASMTL antisense RNA 1)
- ATP2A3 (ATPase sarcoplasmic/endoplasmic reticulum Ca2+ transporting 3)
- ATP2B2 (ATPase plasma membrane Ca2+ transporting 2)
- BRD4 (bromodomain containing 4)
- CACNG5 (calcium voltage-gated channel auxiliary subunit gamma 5)
- CAPZA2 (capping actin protein of muscle Z-line subunit alpha 2)
- CASP1 (caspase 1)
- CCHCR1 (coiled-coil alpha-helical rod protein 1)
- CD52 (CD52 molecule)
- CDC14B (cell division cycle 14B)
- CDC40 (cell division cycle 40)
- CDK1 (cyclin dependent kinase 1)
- COL10A1 (collagen type X alpha 1 chain)
- COPZ1 (coat protein complex I subunit zeta 1)
- CTBP2 (C-terminal binding protein 2)
- EDRF1 (erythroid differentiation regulatory factor 1)
- EFCAB11 (EF-hand calcium binding domain 11)
- EIF2B3 (eukaryotic translation initiation factor 2B subunit gamma)
- EPAS1 (endothelial PAS domain protein 1)
- FAM149B1 (family with sequence similarity 149 member B1)
- H3C11 (H3 clustered histone 11)
- HEBP1 (heme binding protein 1)
- HLF (HLF transcription factor, PAR bZIP family member)
- HLTF (helicase like transcription factor)
- HROB (homologous recombination factor with OB-fold)
- IKBKB (inhibitor of nuclear factor kappa B kinase subunit beta)
- LAMB4 (laminin subunit beta 4)
- LIMCH1 (LIM and calponin homology domains 1)
- MAP4K5 (mitogen-activated protein kinase kinase kinase kinase 5)
- NPC1 (NPC intracellular cholesterol transporter 1)
- NPR1 (natriuretic peptide receptor 1)
- OXCT1 (3-oxoacid CoA-transferase 1)
- PAX8 (paired box 8)
- PEA15 (proliferation and apoptosis adaptor protein 15)
- PLXDC1 (plexin domain containing 1)
- PNOC (prepronociceptin)
- PRPF18 (pre-mRNA processing factor 18)
- PUS7L (pseudouridine synthase 7 like)
- RAB11FIP2 (RAB11 family interacting protein 2)
- RAD50 (RAD50 double strand break repair protein)
- RPN1 (ribophorin I)
- RREB1 (ras responsive element binding protein 1)
- SH3BP5 (SH3 domain binding protein 5)
- SLC26A1 (solute carrier family 26 member 1)
- SLC30A10 (solute carrier family 30 member 10)
- SPPL2B (signal peptide peptidase like 2B)
- SRC (SRC proto-oncogene, non-receptor tyrosine kinase)
- SRGN (serglycin)
- STAT1 (signal transducer and activator of transcription 1)
- SYK (spleen associated tyrosine kinase)
- TFDP1 (transcription factor Dp-1)
- TFEB (transcription factor EB)
- TMT1A (thiol methyltransferase 1A)
- TNPO2 (transportin 2)
- TSPAN6 (tetraspanin 6)
- XBP1 (X-box binding protein 1)
- ZNF287 (zinc finger protein 287)

Down-regulated or lower (138):
- CLTC (clathrin heavy chain)
- APOE (apolipoprotein E)
- AASS (aminoadipate-semialdehyde synthase)
- TSKU (tsukushi, small leucine rich proteoglycan)
- CALU (calumenin)
- BMP8A (bone morphogenetic protein 8a)
- AGK (acylglycerol kinase)
- PROS1 (protein S)
- GUCY1B1 (guanylate cyclase 1 soluble subunit beta 1)
- IL22RA1 (interleukin 22 receptor subunit alpha 1)
- GNG5 (G protein subunit gamma 5)
- NRP1 (neuropilin 1)
- BLK (BLK proto-oncogene, Src family tyrosine kinase)
- IGHA1 (immunoglobulin heavy constant alpha 1)
- TDRD3 (tudor domain containing 3)
- COPS7B (COP9 signalosome subunit 7B)
- DUSP3 (dual specificity phosphatase 3)
- EPS8 (EGFR pathway substrate 8, signaling adaptor)
- CTTN (cortactin)
- POU3F2 (POU class 3 homeobox 2)
- USP6NL (USP6 N-terminal like)
- ERG28 (ergosterol biosynthesis 28 homolog)
- ODAD2 (outer dynein arm docking complex subunit 2)
- ABHD5 (abhydrolase domain containing 5, lysophosphatidic acid acyltransferase)
- CCDC144A (coiled-coil domain containing 144A)
- KIAA0485
- ATP5MJ (ATP synthase membrane subunit j)
- ASAH1 (N-acylsphingosine amidohydrolase 1)
- CDK1 (cyclin dependent kinase 1)
- PATJ (PATJ crumbs cell polarity complex component)
- ANPEP (alanyl aminopeptidase, membrane)
- IGSF3 (immunoglobulin superfamily member 3)
- GADD45A (growth arrest and DNA damage inducible alpha)
- IQGAP1 (IQ motif containing GTPase activating protein 1)
- EXOC7 (exocyst complex component 7)
- B9D2 (B9 domain containing 2)
- CD58 (CD58 molecule)
- USP14 (ubiquitin specific peptidase 14)
- FN1 (fibronectin 1)
- ASCL1 (achaete-scute family bHLH transcription factor 1)
- ACTL7A (actin like 7A)
- KIF14 (kinesin family member 14)
- NAV2 (neuron navigator 2)
- TMEM97 (transmembrane protein 97)
- PMPCA (peptidase, mitochondrial processing subunit alpha)
- GNAI3 (G protein subunit alpha i3)
- SCCPDH (saccharopine dehydrogenase (putative))
- LSR (lipolysis stimulated lipoprotein receptor)
- PMP22 (peripheral myelin protein 22)
- ATXN7L1 (ataxin 7 like 1)
- CLPP (caseinolytic mitochondrial matrix peptidase proteolytic subunit)
- PNLIPRP2 (pancreatic lipase related protein 2 (gene/pseudogene))
- NTRK2 (neurotrophic receptor tyrosine kinase 2)
- EP300 (EP300 lysine acetyltransferase)
- PLS1 (plastin 1)
- GNAT1 (G protein subunit alpha transducin 1)
- HNRNPH2 (heterogeneous nuclear ribonucleoprotein H2)
- NR2F6 (nuclear receptor subfamily 2 group F member 6)
- CUL5 (cullin 5)
- DKK3 (dickkopf Wnt signaling pathway inhibitor 3)
- ATP2A3 (ATPase sarcoplasmic/endoplasmic reticulum Ca2+ transporting 3)
- FLJ42627 (uncharacterized LOC645644)
- GAR1 (GAR1 ribonucleoprotein)
- GUSBP11 (GUSB pseudogene 11)
- RETREG2 (reticulophagy regulator family member 2)
- ADAR (adenosine deaminase RNA specific)
- TM9SF3 (transmembrane 9 superfamily member 3)
- BCAR3 (BCAR3 adaptor protein, NSP family member)
- DECR1 (2,4-dienoyl-CoA reductase 1)
- ERG (ETS transcription factor ERG)
- EDA (ectodysplasin A)
- AFP (alpha fetoprotein)
- DDX52 (DExD-box helicase 52)
- MYL9 (myosin light chain 9)
- CALCRL (calcitonin receptor like receptor)
- ITIH3 (inter-alpha-trypsin inhibitor heavy chain 3)
- BABAM2 (BRISC and BRCA1 A complex member 2)
- SNHG20 (small nucleolar RNA host gene 20)
- KCNS3 (potassium voltage-gated channel modifier subfamily S member 3)
- FUBP1 (far upstream element binding protein 1)
- ATP5ME (ATP synthase membrane subunit e)
- DUSP10 (dual specificity phosphatase 10)
- NPBWR2 (neuropeptides B and W receptor 2)
- ERGIC3 (ERGIC and golgi 3)
- COLGALT2 (collagen beta(1-O)galactosyltransferase 2)
- AICDA (activation induced cytidine deaminase)
- TMEM230 (transmembrane protein 230)
- LEPR (leptin receptor)
- ST3GAL6 (ST3 beta-galactoside alpha-2,3-sialyltransferase 6)
- ANKRD12 (ankyrin repeat domain 12)
- APEH (acylaminoacyl-peptide hydrolase)
- ETAA1 (ETAA1 activator of ATR kinase)
- TAF1D (TATA-box binding protein associated factor, RNA polymerase I subunit D)
- GOLGA1 (golgin A1)
- DVL2 (dishevelled segment polarity protein 2)
- BBIP1 (BBSome interacting protein 1)
- MELK (maternal embryonic leucine zipper kinase)
- DCAF11 (DDB1 and CUL4 associated factor 11)
- AKR1C1 (aldo-keto reductase family 1 member C1)
- CA12 (carbonic anhydrase 12)
- B3GNT3 (UDP-GlcNAc:betaGal beta-1,3-N-acetylglucosaminyltransferase 3)
- ZNF132 (zinc finger protein 132)
- CHTOP (chromatin target of PRMT1)
- ACTL6B (actin like 6B)
- RTN3 (reticulon 3)
- PTPRC (protein tyrosine phosphatase receptor type C)
- DPM3 (dolichyl-phosphate mannosyltransferase subunit 3, regulatory)
- GFAP (glial fibrillary acidic protein)
- CALY (calcyon neuron specific vesicular protein)
- ARPC4 (actin related protein 2/3 complex subunit 4)
- SERPINA6 (serpin family A member 6)
- ZNF83 (zinc finger protein 83)
- IGFBP1 (insulin like growth factor binding protein 1)
- UGGT1 (UDP-glucose glycoprotein glucosyltransferase 1)
- CD81 (CD81 molecule)
- AKTIP (AKT interacting protein)
- ITGB3 (integrin subunit beta 3)
- FMO2 (flavin containing dimethylaniline monoxygenase 2)
- CASP10 (caspase 10)
- UTP25 (UTP25 small subunit processome component)
- COCH (cochlin)
- ZC3H7B (zinc finger CCCH-type containing 7B)
- ACTB (actin beta)
- KAZN (kazrin, periplakin interacting protein)
- ATP5PF (ATP synthase peripheral stalk subunit F6)
- ADAMTS7 (ADAM metallopeptidase with thrombospondin type 1 motif 7)
- WBP1L (WW domain binding protein 1 like)
- B3GALT1 (beta-1,3-galactosyltransferase 1)
- CDC14B (cell division cycle 14B)
- COPS8 (COP9 signalosome subunit 8)
- ARTN (artemin)
- RENBP (renin binding protein)
- CASKIN2 (CASK interacting protein 2)
- CES3 (carboxylesterase 3)
- AMD1 (adenosylmethionine decarboxylase 1)
- ANK2 (ankyrin 2)
- NOS3 (nitric oxide synthase 3)
- CLN3 (CLN3 lysosomal/endosomal transmembrane protein, battenin)
